# Proglumide_A-172

Organism: Homo sapiens
Source: Harmonizome dataset Tahoe Therapeutics Tahoe 100M Perturbation Atlas
Set type: drug perturbation
Association: gene-drug perturbation associations by differential expression of gene following drug perturbation
Measurement: gene expression by RNA-seq

Proglumide perturbation in A-172 cell line (Tahoe Therapeutics)

Increased expression (100):
- ZFP36L1 (ZFP36 like 1 zinc finger CCCH-type)
- SETD5 (SET domain containing 5)
- GOLGA4 (golgin A4)
- ATP13A3 (ATPase 13A3)
- CYLD (CYLD lysine 63 deubiquitinase)
- MMP12 (matrix metallopeptidase 12)
- MYADM (myeloid associated differentiation marker)
- FOSL1 (FOS like 1, AP-1 transcription factor subunit)
- SPIRE1 (spire type actin nucleation factor 1)
- MMAB (metabolism of cobalamin associated B)
- WAC (WW domain containing adaptor with coiled-coil)
- ANKRD36 (ankyrin repeat domain 36)
- ZEB1 (zinc finger E-box binding homeobox 1)
- TMF1 (TATA element modulatory factor 1)
- TOP2A (DNA topoisomerase II alpha)
- MXI1 (MAX interactor 1, dimerization protein)
- NGLY1 (N-glycanase 1)
- ZFC3H1 (zinc finger C3H1-type containing)
- LCOR (ligand dependent nuclear receptor corepressor)
- CNNM2 (cyclin and CBS domain divalent metal cation transport mediator 2)
- EPB41 (erythrocyte membrane protein band 4.1)
- SNX13 (sorting nexin 13)
- DMTF1 (cyclin D binding myb like transcription factor 1)
- MSN (moesin)
- ELP2 (elongator acetyltransferase complex subunit 2)
- VMP1 (vacuole membrane protein 1)
- NFE2L1 (NFE2 like bZIP transcription factor 1)
- RPL21 (ribosomal protein L21)
- TAB3 (TGF-beta activated kinase 1 (MAP3K7) binding protein 3)
- TMEM39A (transmembrane protein 39A)
- ARL15 (ARF like GTPase 15)
- RPS2 (ribosomal protein S2)
- P4HA1 (prolyl 4-hydroxylase subunit alpha 1)
- AVL9 (AVL9 cell migration associated)
- LUC7L (LUC7 like)
- HAUS6 (HAUS augmin like complex subunit 6)
- HNRNPU (heterogeneous nuclear ribonucleoprotein U)
- GAN (gigaxonin)
- RNF145 (ring finger protein 145)
- RCOR1 (REST corepressor 1)
- MEF2A (myocyte enhancer factor 2A)
- WDFY1 (WD repeat and FYVE domain containing 1)
- MTR (5-methyltetrahydrofolate-homocysteine methyltransferase)
- RND3 (Rho family GTPase 3)
- MICU3 (mitochondrial calcium uptake 3)
- WDR26 (WD repeat domain 26)
- MNT (MAX network transcriptional repressor)
- ZNRF1 (zinc and ring finger 1)
- FAM193B (family with sequence similarity 193 member B)
- KIAA1328 (KIAA1328)
- SLC41A2 (solute carrier family 41 member 2)
- PIP5K1A (phosphatidylinositol-4-phosphate 5-kinase type 1 alpha)
- PTBP3 (polypyrimidine tract binding protein 3)
- LRRFIP2 (LRR binding FLII interacting protein 2)
- NAA35 (N-alpha-acetyltransferase 35, NatC auxiliary subunit)
- LPCAT2 (lysophosphatidylcholine acyltransferase 2)
- AKAP9 (A-kinase anchoring protein 9)
- USP37 (ubiquitin specific peptidase 37)
- PAXBP1 (PAX3 and PAX7 binding protein 1)
- SARS1 (seryl-tRNA synthetase 1)
- EXOC1 (exocyst complex component 1)
- SUCO (SUN domain containing ossification factor)
- SNX4 (sorting nexin 4)
- OPTN (optineurin)
- AKT3 (AKT serine/threonine kinase 3)
- WRN (WRN RecQ like helicase)
- GMCL1 (germ cell-less 1, spermatogenesis associated)
- CEP70 (centrosomal protein 70)
- KDM6A (lysine demethylase 6A)
- LEMD3 (LEM domain containing 3)
- MARCHF8 (membrane associated ring-CH-type finger 8)
- DENND5A (DENN domain containing 5A)
- HIVEP1 (HIVEP zinc finger 1)
- PCMT1 (protein-L-isoaspartate (D-aspartate) O-methyltransferase)
- ABI1 (abl interactor 1)
- CD109 (CD109 molecule)
- CERT1 (ceramide transporter 1)
- TMEM259 (transmembrane protein 259)
- RAB8B (RAB8B, member RAS oncogene family)
- PCGF5 (polycomb group ring finger 5)
- PGM3 (phosphoglucomutase 3)
- ATP2C1 (ATPase secretory pathway Ca2+ transporting 1)
- NLN (neurolysin)
- ZFP36 (ZFP36 zinc finger CCCH-type)
- OXSR1 (oxidative stress responsive kinase 1)
- TP53BP1 (tumor protein p53 binding protein 1)
- NOS1AP (nitric oxide synthase 1 adaptor protein)
- PREPL (prolyl endopeptidase like)
- NUF2 (NUF2 component of NDC80 kinetochore complex)
- MLLT10 (MLLT10 histone lysine methyltransferase DOT1L cofactor)
- RYK (receptor like tyrosine kinase)
- DCUN1D4 (defective in cullin neddylation 1 domain containing 4)
- NUP153 (nucleoporin 153)
- PTEN (phosphatase and tensin homolog)
- TRIQK (triple QxxK/R motif containing)
- PCBP2 (poly(rC) binding protein 2)
- NCKAP1 (NCK associated protein 1)
- DTNA (dystrobrevin alpha)
- TCEA1 (transcription elongation factor A1)
- PRP4K (pre-mRNA processing factor kinase PRP4K)

Decreased expression (100):
VIM, TMSB10, SPARC, HSPA5, GAPDH, SERPINE1, PODXL, AHNAK, LOX, AKAP12, MT2A, PLAT, NDRG1, CD44, HLA-B, THBS2, DCBLD2, NAV1, S100A10, COL5A1, ABCA1, HSP90B1, COL3A1, LOXL2, ANXA2,
LMNA, IGFBP3, TPM4, COL5A2, B2M, CDH13, FBN1, SCD, CANX, RSAD2, TMSB4X, LOC112694756, TRIO, CALR, MAP1B, STAT1, PKM, MX2, MARCKS, CAVIN1, LDHA, HLA-C, CACNA2D3, IFIT3, COL1A2,
PARP14, PTMA, ADAMTS6, IFI16, FSTL1, IFITM1, IFITM3, SLC38A1, RNF213, LRRFIP1, RIGI, SAMD9, CCND1, EGFR, S100A6, TPT1, KLF7, SH3KBP1, HNRNPA2B1, ASPH, PLOD2, RUNX1, PRSS23, DKK3, ITGB1,
SP100, CTSB, ACTG1, FN1, PGK1, APP, HNRNPH1, RTN4, GNAS, RRBP1, ACTN4, TFPI, ABL2, HSP90AA1, EIF2AK2, P4HA2, LAMC1, SLC39A11, FLNA, IFIH1, RPL35A, FLNB, PARD3, ZBTB20, SFTPA2
